Organism: Homo sapiens
Source: Harmonizome dataset CM4AI KOLF21J CRISPRi Gene Perturbation Atlas
Set type: gene perturbation
Association: gene-gene perturbation associations by differential expression of gene A following perturbation of gene B
Measurement: gene expression by RNA-seq

Increased expression (273):
FGD2, OSGIN1, DSG3, DPYS, BATF, TNFSF10, MFAP4, C19orf67, FLI1, MYOM2, OR13D1, BRINP3, TRPV6, HORMAD2, UGT1A8, CHRNG, HPCAL4, DUXB, SERPINA10, SERPINA12, IGFL3, FAM24B, PPBP, TMEM176A, NXPH4,
C1orf116, TSGA13, TRA2B, DRP2, SPACA5, ABCA4, SLC22A9, IL18R1, TMEM132C, CAMK1G, RNASE1, PCDHGA12, ST8SIA1, GPT, TPH1, DBH, ASGR2, LGALS2, C3orf22, GMFG, TMEM71, SHISA7, RTN4IP1, IFI6, RIMBP3C,
MISP, CRYGA, HLA-DRB5, HES7, LGALS4, VPREB3, TEKTL1, FAM234B, H2BC1, TAF9B, RSPH4A, LMNTD2, TSPAN1, GCSAM, OSTN, PRG4, PCDHGC5, ASZ1, ZAR1L, H3-5, TTLL13, SPATA31H1, TNS1-AS1, IRF2-DT, CSP2,
CTXND1, ACP7, CHCT1, ATP5MGL, GARIN1A, TAFA3, AJM1, CARMIL3, PTH, CCR3, CLDN9, PCDHB13, LIPK, ATP13A5, RS1, PRKAG3, ZNF99, SYCP1, PIGZ, IL4I1, CD96, LRRD1, PTGDR2, ERVFRD-1, LENG9,
MIP, GZMM, AWAT1, IL6, CXCL14, MSX2, NR1I3, FAM178B, CATSPERD, SLC22A25, FCGR2A, POLA2, IRX3, VILL, ARR3, QNG1, KRT222, GCOM1, CDHR2, KLF5, CAMK2B, WFDC5, HPX, KCNF1, CPA2,
IL36R, CYP2C18, SYNE3, TREH, CLIC5, RBMXL3, OR56A4, DYDC1, NLRC3, NXNL1, CEBPE, CSTA, CST1, UBQLNL, TNR, PSKH2, EMP1, FERMT3, LHX3, MOG, PFN4, NOTCH4, ERVV-2, POU4F1, SERPINB8,
PCDHAC2, SORBS2, ZPBP, EIF4E1B, AMH, KCNV1, C4orf50, HCLS1, SHISA8, RASGRP3, OR52K1, MUC16, NT5DC4, ALOXE3, CLEC18C, KLK7, SPATA9, SLCO2B1, RAD9B, TRPM1, EPX, ACTR3C, ZNF404, FUT3, DCAF17,
CBFA2T3, CEACAM20, SHISA3, MMP19, ANGPTL3, RHAG, TMEM86A, NELL1, DNAH8, TMPRSS15, BIN2, KCNH6, GGN, OR1B1, HSPB3, MAGEC3, TBPL2, BATF2, NPIPB15, TBC1D26, ASCL1, SPINT4, IRX1, KIF12, ARHGEF6,
NLRP9, NLRP3, PLGLB2, MAPK11, EXOC7, SLCO1B1, TOMM40L, NFIA, CEP170, SCAND1, ANTXR2, OXCT2, NRG2, CLC, RABGGTA, GABRG2, ZNF574, IL18, MID2, WWC2, MISO1, PIGK, MID1IP1, L2HGDH, PON2,
HECTD1, TAS2R30, TMEM233, BAHCC1, CPNE8-AS1, SREBF1, FAM228B, SRSF5, SACK1D, FAM20B, WSB2, GFM1, RCN1, PLSCR3, SCART1, NMRAL1, WDR62, CDS1, OLA1, YARS2, ZC3H8, MYO9A, HSPA5, AKAP10, ZNF599,
BEND4, SLF1, PLCB2, CHST6, PGGT1B, SAMTOR, B3GAT2, UBXN7, EDA, ATP2A2, CERS5, CDCA8, RTL8C, CDK18, TNRC6B, TMX3, C12orf43, SLC13A3, SORT1, RRM2B, ROBO2, SMCHD1, STIMATE

Decreased expression (112):
LGALS1, FAM86B2, SSTR5, ABHD2, PRSS50, RASGEF1C, ADAMTS9, LRRC45, IGFBP3, HTR6, NAA60, ASPG, TMEM45B, MYL5, CYSRT1, PTGER2, SNPH, NPR2, KAT2A, SUSD2, FBLN7, TNFSF12, ADRA1A, ZNF285, DSCC1,
SLC36A2, SERPINI2, SCIMP, SCNN1D, C1QTNF7, GPR68, C3, RIBC1, CLDN15, MROH7, ADAM8, IFIT1, JSRP1, IL31RA, BBS5, ARG1, CCDC13, MMP26, TINF2, BCKDK, SNAPC3, DLAT, RPS27L, TEP1, RNF212B,
CHRNA4, BCO2, LOC107985101, TAMALIN, GNG7, MYL9, MPV17L2, C16orf89, TCEAL9, PTRH2, H2AZ1, HRK, MCM10, TMEM220, RARA, ACOT7, SLC71A2, FAM110C, C20orf96, CSRP2, ZNF302, HPS6, PPARD, SLC25A22, NANOG,
BASP1, PPM1F, EIF2AK4, TLCD3B, TUFT1, RTL8A, SPIN1, YIPF2, PLEKHM2, CNIH1, ATP5MF, POLR2E, SYPL1, ALDH2, CTBS, COL5A2, UBE4A, MAN1A2, C12orf76, RNF141, H2AC25, PUM3, BBS1, OS9, ID1,
MRPS10, SLC4A7, FZD2, DNER, NUBPL, SKIL, RNF32, SCHIP1, ULK2, TRMT112, PITPNC1, SLU7

Gene list: CSAD
cysteine sulfinic acid decarboxylase. This gene encodes a member of the group 2 decarboxylase family. A similar protein in rodents plays a role in multiple biological processes as the rate-limiting enzyme in taurine biosynthesis, catalyzing the decarboxylation of cysteinesulfinate to hypotaurine. Alternatively spliced transcript variants encoding multiple isoforms have been observed for this gene. [provided by RefSeq, Sep 2011] (NCBI Entrez Gene Database, 51380)
